LJP008 HEPG2 24H-I-BET151-1.11
Homo sapiens, Enrichr library LINCS L1000 Chem Pert

Set type: genes differentially expressed after treatment with a drug or compound
Resource: https://clue.io/

Up-regulated or higher (52):
ACKR3 ADD3 AKR7A2 ASMTL BEX3 BNIP3L BST2 CCDC92 CD9 CEMIP2 CTNNAL1 DNAJC6 DUSP10 DUSP3 DUSP6 EFNB2 EGR1 ENC1 ENPP4 FEZ2 HECA ICAM1 ID2 IFI6 ISG15
LDHB MAFF MICAL2 MYO6 NMT2 NR4A2 OAT ODC1 PALLD PCCB PIN1 PLA2G15 PROM1 PSIP1 RSRP1 SC5D SCGB2A2 SF1 SLC35A3 SQSTM1 STAT1 STAT3 TJP2 TSPYL5 UCHL1
VCL ZFP36L2

Down-regulated or lower (98):
- ACAA2 (acetyl-CoA acyltransferase 2)
- AEBP1 (AE binding protein 1)
- APOL3 (apolipoprotein L3)
- AQP1 (aquaporin 1 (Colton blood group))
- AZGP1 (alpha-2-glycoprotein 1, zinc-binding)
- BDH1 (3-hydroxybutyrate dehydrogenase 1)
- BZW2 (basic leucine zipper and W2 domains 2)
- C1QA (complement C1q A chain)
- C1R (complement C1r)
- C1S (complement C1s)
- CA12 (carbonic anhydrase 12)
- CAMK2N1 (calcium/calmodulin dependent protein kinase II inhibitor 1)
- CCL20 (C-C motif chemokine ligand 20)
- CD14 (CD14 molecule)
- CD163 (CD163 molecule)
- CD24 (CD24 molecule)
- CD38 (CD38 molecule)
- CD74 (CD74 molecule)
- CEACAM6 (CEA cell adhesion molecule 6)
- CFB (complement factor B)
- CFI (complement factor I)
- CIDEB (cell death inducing DFFA like effector b)
- CLIC2 (CLIC family member 2)
- COCH (cochlin)
- COL15A1 (collagen type XV alpha 1 chain)
- COL6A1 (collagen type VI alpha 1 chain)
- COL6A2 (collagen type VI alpha 2 chain)
- CPE (carboxypeptidase E)
- CRCT1 (cysteine rich C-terminal 1)
- CXCL10 (C-X-C motif chemokine ligand 10)
- DHRS3 (dehydrogenase/reductase 3)
- DSC2 (desmocollin 2)
- EMILIN1 (elastin microfibril interfacer 1)
- EREG (epiregulin)
- F13A1 (coagulation factor XIII A chain)
- FABP5 (fatty acid binding protein 5)
- FCGR2A (Fc gamma receptor IIa)
- FGFBP1 (fibroblast growth factor binding protein 1)
- GLUL (glutamate-ammonia ligase)
- GPR88 (G protein-coupled receptor 88)
- GSTA1 (glutathione S-transferase alpha 1)
- HBB (hemoglobin subunit beta)
- HCAR3 (hydroxycarboxylic acid receptor 3)
- HLA-DRA (major histocompatibility complex, class II, DR alpha)
- HLA-DRB1 (major histocompatibility complex, class II, DR beta 1)
- HMOX1 (heme oxygenase 1)
- HSPB1 (heat shock protein family B (small) member 1)
- ICAM3 (intercellular adhesion molecule 3)
- IDO1 (indoleamine 2,3-dioxygenase 1)
- IFRD2 (interferon related developmental regulator 2)
- IGFBP2 (insulin like growth factor binding protein 2)
- IL1R2 (interleukin 1 receptor type 2)
- IPO13 (importin 13)
- KRT6B (keratin 6B)
- MAPK13 (mitogen-activated protein kinase 13)
- MGP (matrix Gla protein)
- MMP2 (matrix metallopeptidase 2)
- MUC5B (mucin 5B, oligomeric mucus/gel-forming)
- MXRA5 (matrix remodeling associated 5)
- NETO2 (neuropilin and tolloid like 2)
- NPTX2 (neuronal pentraxin 2)
- NREP (neuronal regeneration related protein)
- NUPR1 (nuclear protein 1, transcriptional regulator)
- PCOLCE (procollagen C-endopeptidase enhancer)
- PI3 (peptidase inhibitor 3)
- POLR2I (RNA polymerase II subunit I)
- PSMB8 (proteasome 20S subunit beta 8)
- PXMP2 (peroxisomal membrane protein 2)
- RAP1GAP (RAP1 GTPase activating protein)
- RHCG (Rh family C glycoprotein)
- RHOBTB3 (Rho related BTB domain containing 3)
- S100A9 (S100 calcium binding protein A9)
- S100P (S100 calcium binding protein P)
- SERPINA1 (serpin family A member 1)
- SERPINA3 (serpin family A member 3)
- SERPINA5 (serpin family A member 5)
- SERPING1 (serpin family G member 1)
- SFRP1 (secreted frizzled related protein 1)
- SLAMF8 (SLAM family member 8)
- SLC1A3 (solute carrier family 1 member 3)
- SLC27A2 (solute carrier family 27 member 2)
- SLC39A8 (solute carrier family 39 member 8)
- SORBS3 (sorbin and SH3 domain containing 3)
- SOX4 (SRY-box transcription factor 4)
- SPINK5 (serine peptidase inhibitor Kazal type 5)
- SPP1 (secreted phosphoprotein 1)
- SPRR1A (small proline rich protein 1A)
- SPRR1B (small proline rich protein 1B)
- TBC1D9 (TBC1 domain family member 9)
- TNFAIP6 (TNF alpha induced protein 6)
- TPBG (trophoblast glycoprotein)
- TPSAB1 (tryptase alpha/beta 1)
- TSPAN4 (tetraspanin 4)
- TWIST1 (twist family bHLH transcription factor 1)
- VCAN (versican)
- VSIG4 (V-set and immunoglobulin domain containing 4)
- WT1 (WT1 transcription factor)
- ZBED2 (zinc finger BED-type containing 2)
